# CALM3

Organism: Homo sapiens
Source: Enrichr library LINCS L1000 CRISPR KO Consensus Sigs
Set type: genes differentially expressed after knockdown, knockout, mutation or overexpression of the named gene
Resource: https://maayanlab.cloud/sigcom-lincs/#/Download

Up-regulated or higher (247):
SLPI, CXCL2, CEACAM1, FASN, ANXA3, OXTR, CLDN3, MARCKS, MLF1, HSPH1, PEG10, FAM50A, DNAJC10, ALOX5, MUC2, ASNS, ESRP1, PIP, RALA, RTN4, TNS3, PROM1, AKAP12, DENND2D, ALOX5AP,
CAST, KRT81, FERMT2, MCUR1, BCL2A1, ZIC1, OLFM4, CST6, CYB5R1, TSPYL5, VTCN1, TPBG, PXMP2, CDC42EP3, TCL1A, EIF5, FST, TMC5, COMMD9, POLD4, NDUFV1, DNMT3A, LTF, MYO1B, HTRA1,
NSUN5, PEX1, CLIC5, TCF7L2, MICAL2, CCN2, ALCAM, GJA1, CAPN6, CEBPG, CLMN, PI3, SLC26A3, HGD, PARD3, S100A7, CYBRD1, ASL, FOXA2, STX18, SAT1, GSPT1, SERPINH1, ALDH3B2, TTC39A,
GULP1, TERF2, KRT19, DAAM1, SCUBE2, KLHL21, CDK5RAP3, GRB7, ISG20, ITPR3, IRF7, IGFBP4, FCGBP, MSX1, SLC67A1, SCGB2A1, OGFRL1, FMO5, DUSP3, MYB, CXCL1, IL1RN, ASXL1, PAMR1, EPS8L2,
SCGB2A2, TFPI2, RCAN1, DHCR24, SLC39A4, MLPH, DNAJB6, PARVA, CNTN1, ARPC1B, NEBL, ILK, BACH2, CRISP3, EGFR, CDC42, SLC5A6, GOLT1B, SFRP1, COG5, ICA1, DNAJC12, SGCE, KRT7, ANO1,
GABRP, HLA-DQA1, FN1, PTPRK, HMGA1, DACH1, PMEL, GPM6B, SLC25A46, HSPA6, HPGD, EFHC1, TNFSF10, AREG, FSTL1, NIPSNAP2, REEP5, SH3BGR, CDKN1A, AGTR1, SLC46A3, TACSTD2, SLC35A3, PDHX, DMAC2L,
CFAP298, MAP7, PLXNB2, BASP1, GLUL, ACTN1, CLDN8, MYOF, TGM2, CXCL3, SMURF2, CIRBP, HOXB7, THBD, EHD1, EHBP1L1, ELOVL5, RGS10, ATXN10, MYH10, SLC7A1, SWAP70, CD59, RAB25, MET,
INHBA, CYB5R2, CX3CR1, SMCO4, LIF, RGS17, OXA1L, RUBCNL, OGA, GASK1B, NT5E, RIPOR2, PTX3, EHF, EZR, BACE2, MITF, PFN2, SPINK4, RAI14, FGF9, MAP4K4, SFRP4, PSME4, MALL,
TIMP2, STK26, COL10A1, AKAP9, RRAS2, TLK2, SCGB1D2, FYB1, FJX1, BMPR1B, YIF1A, PON3, IGF2BP3, ABLIM1, SDC2, DKK1, SSR3, SLC38A1, BLCAP, EIF2S2, RAP1GAP2, CD44, PMM2, DDX42, IL1B,
HTR2B, MYLIP, ERBB2, SORT1, TM4SF1, CYP4B1, ARPC1A, SYBU, FZD7, CTSK, ACLY, TRIM44, TUBB2A, HEBP2, PLAAT3, MAD1L1, RIN2, SLC1A1, EGR1, CXCL8, WDR1, SLC22A3

Down-regulated or lower (243):
IGFBP5 ADIRF CD40 INTS12 GSTA4 SPATS2 OLFM1 BAHD1 HLA-F TFPI PSCA LSM6 RNF128 DCAF10 S100A4 STAR MAFB SNCA LEPROTL1 CPS1 SPART ADGRG2 HSD11B1 SH2B3 PLCB1
KDM3A UBE3C SGK1 CEBPD KYNU VDAC3 BST2 PCGF2 DEFB4A MSANTD2 CDC14B CD99 CCL2 BHMT CXCL10 MCUB DUSP6 CD38 PDE8A TMEM14A PBX3 DMXL1 MYRF CCL20 RCAN2
MAP2K5 PTS SREK1IP1 RPS17 MEIS2 UBR7 NANOG CDKN1B ALDH9A1 MLLT11 SLC6A14 PRDX2 ATAD2 FBLN2 NDRG1 GPR88 GSTA1 NTS SLC25A6 CCND2 IFITM3 CCL5 LPIN2 PDZD2 CLDN10
CRK PLCB3 FBXO34 KBTBD11 MSLN EIF5A RPS4Y1 MCTP1 NDUFC1 IFRD2 DHRS2 RPS27L ELANE SPRR2B HOXC6 DBI KCNE4 GAD1 PLD3 ICAM2 MKNK1 ZMAT3 SST TMT1A TBC1D31
SEMA4C HACD3 CNPY3 MAGEA1 PRSS21 ASS1 NCAPD3 SELL ACKR3 CHEK1 APPBP2 ABCE1 SPINK1 KLK6 GAPDH ROBO1 CALM3 CA11 WNT5A ZNF136 MMP9 ZHX2 PDE10A C1R GATA6
KCNJ15 TSPAN8 ATMIN PEG3 RAB8A CSPG5 ENOPH1 IFI30 HMGB2 CXCL9 DNAJA3 CGRRF1 NPTX2 TCN1 SCG2 LIG1 SUB1 CXCL11 NR0B1 RTN2 TGFA TIMP1 SV2C RPS25 ERC1
KLK11 ARG2 PPP1R1A PGF COX7A1 MDFIC RHOBTB3 BPIFA1 MGST3 FBXO21 ITM2C CENPE MAGEA12 ZFP36 AKAP8 C7 JADE2 SMAD6 GUCY1B1 GSTT1 SYNM IDO1 NELL2 PPP1R3C HMGN3
SNRPD2 WASF1 ST6GAL1 ABL1 ZW10 LYZ CREM ATF1 SH3YL1 NDN CCL19 GATM PLAC8 GLCE FOXF2 FANCL CXCR4 TGFBR3 COX5B BMI1 TENM1 DEGS1 MT1M CREG1 MAPK1IP1L
TP53BP2 VAV3 CFD NOTCH3 ARNT2 KCNJ2 GAS1 NEFH TRAPPC4 HDAC1 CASP2 EIF2S3 NDUFA3 CHI3L1 GCH1 TUBB6 FAM13A ID2 CTSS NPY1R DLX2 TARP RFX5 MGAT2 VASH1
ZNF430 RAC2 CDK17 PTK2 MTMR11 BAMBI TNFAIP3 TVP23B RAB9A DMD ANO3 BEX1 ZCCHC24 TMEM176B JCAD RXYLT1 CFI NLGN4X
